# Sodium Selenate-1.6 mg/kg in Water-Rat-Heart-1d

Organism: Rattus norvegicus
Source: Enrichr library DrugMatrix
Set type: genes differentially expressed in rat or human cells and tissues after a compound
Resource: https://ntp.niehs.nih.gov/drugmatrix/

Up-regulated or higher (281):
Pts, Rpl29, Pcyt1a, Slc25a3, Pdk2, Zfp36l1, Mylk3, Ak3, Ergic1, Npc2, Cpt1b, Sorbs2, Tgoln2, Fat1, Rbbp7, Pde4dip, Aldh6a1, Btbd1, Ndufs2, Nme2, Ctbp1, Atp5mc1, Lamp1, Ppp2r1b, Adora3,
Atp5mf, Banf1, Chst10, Tnfsf12, RGD1561181, Cav1, Mfge8, Nfib, Srsf5, Cltc, Nr1h2, Phospho1, Jade1, Plcg1, Rnase4, Araf, Alpk3, Dusp7, Col4a5, Ube2j2, Sparcl1, Idh3g, Pabir1, Hspb6, Col4a1,
Nudt4, Dsp, Msln, Agrn, Tpt1, Lrp1, Acat1, Itm2c, Myh9, Eif2b4, Ppp1cb, Zfp142, Tob2, Mdh2, Mpst, Irf2bpl, Tmed9, Tfrc, Git1, Stard7, Dlat, Cdip1, Calm2, Sox18, Lamb2,
Dync1li2, Ankrd10, Hspb7, Sh3bgr, Cd63, Pnrc1, Khdc4, Prph, Hspa8, Mfn2, Vdac3, Clcn1, Folr1, Slc25a4, Eif4g2, Bgn, Numa1, Cd36, Kmt5a, Dock9, Slain2, Ghdc, Popdc2, Eln, Ogt,
Jam2, Dennd5a, Ubqln4, Cfl1, HIAT1, Ccnd2, Hdac7, Csrp3, Cisd1, Ccdc141, Ep300, Commd9, Plec, Vwf, Bri3, Obscn, Slc2a4, Irak1, Got2, Tie1, Ehd1, Ctdsp1, Tnnt2, Sesn1, Ccni,
Pttg1ip, Inha, Selenop, Sptbn1, Uqcrc2, Gpc1, Slco2b1, Ivns1abp, Strn4, Vegfb, Egln1, Chpt1, Ap2m1, Tcp11l2, Rhot1, Glul, Pon2, Crat, Bach1, Pfkm, Ldhb, Cs, Ppp1r18, Nek7, Sln,
Vdac2, Ndel1, Nr0b2, Tns1, Atp5mc3, Sulf2, Slc30a9, Itgb1, Cdc42, C17h6orf62-ps1, Icam1, Dstn, Hmga2, Cox5a, Adprhl1, Son, Hand1, Sorbs1, Rps8, Gja1, Msl3, Ybx3, Plbd2, Nptn, Etnk1,
Tpm2, Actn2, Atp5f1a, Kiaa1191, Palm2akap2, Col6a1, Vmp1, Scn7a, Anpep, Acads, Acox1, Fhl1, Mag, Wsb2, Uqcrh, Mtmr2, LOC690109, Sumo3, Bzw2, Miga2, Ppp1r3c, Baat, Map1a, Nnt, Scn1b,
Ece1, Ramp2, Cbx6, Ywhah, Ubr5, Ldha, Plin3, Slc6a8, Mtus1, Retreg1, Rcan2, Shank3, Bckdk, Wdr13, Sdhd, Dkk3, Gabarap, Acadl, Pccb, Pcmtd2, Glod5, Cox18, Rere, Mgp, Ranbp9,
Clic4, Fkbp1a, Alas2, Pgam1, Poglut3, Tgm2, Slc38a2, Bpgm, Prkar1a, Cryab, Arid2, Dab2ip, Ttn, Arhgap21, Tmod1, Ucp2, Dcn, Inpp5a, Laptm4b, Rtn1, Ltbp4, Anp32e, Nedd4, Stard10, Tacr1,
Gpx3, Rabl6, Nisch, Pyroxd2, Efr3a, Tspan3, Dus1l, Txnip, Smpd1, Clu, Cux1-ps1, Ccdc80, Mgat3, Kdelr1, Gnao1, Ywhag, Sdcbp, Tcf4, Mims1, Myl3, Ppfibp1, Tln1, Ppif, Atp5po, Akt2,
Vegfa, Cep85, Pln, Rps7-ps20, Usp33, Otud4

Down-regulated or lower (319):
Abca1, Acaa2, Acadm, Acadvl, Acsl1, Acta1, Actl6a, Acy1, Adam15, Adamts1, Adprs, Agl, Aifm1, Akr1a1, Akr1b1, Akt1, Anapc11, Ankmy2, Ankrd9, Anxa1, Apoo, Arl1, Armc10, Atg101, Atp1b1,
Atp2b1, Atp5f1c, Atp5f1d, Atp5mc2, Bcas2, Bckdhb, Bhlhe41, Bola1, Bola3, Bpnt1, Brd2, Bsg, Btf3, Btg2, Bzw1, C18h18orf32, Cavin3, Ccdc47, Ccng1, Cd1d1, Cd74, Cdk19, Chchd3, Ciao2b, Ciapin1,
Cmbl, Commd8, Copb2, Cops9, Coq10a, Coq7, Cox14, Cox17, Cox6a2, Cox7a2l, Cox7b, Cox8b, Cpne3, Cstb, Ctla2a, Cycs, Dars1, Ddx1, Decr1, Dhrs7c, Dlc1, Dnajc15, Dnlz, Dnpep, Dpagt1,
Echs1, Eef1b2, Eef2, Ehd2, Eif2s1, Eif3g, Eif4a1, Eif5, Emc2, Etfb, Fabp4, Fahd2a, Fam111a, Fam162a, Fh, Fmc1, Fth1, Fundc1, Fuom, Gadd45a, Gadd45gip1, Gars1, Gda, Get4, Gfm1,
Gnat3, Gnb1, Grn, Grpel1, Gspt1, Guk1, H1f0, H2az2, Habp4, Hadh, Hadhb, Hcfc1r1, Hddc3, Higd2a, Hikeshi, Hmgn1, Hnrnpk, Hprt1, Hrc, Hspa5, Hspb8, Hspe1, Ibsp, Id3, Idi1,
Ift43, Iftap, Ing4, Isg20l1, Itga7, Itgb1bp2, Kansl2, Kgd4, Klhl41, Lamtor1, Lamtor2, Ldb3, Ldhal1, Lias, Lman1, Lmcd1, Lmod2, LOC312678, LOC685548, Lsm5, Lum, Macrod1, Manf, Mcee, Mcrip2,
Micos10, Mrfap1, Mrpl11, Mrpl17, Mrpl28, Mrpl30, Mrpl32, Mrpl42, Mrpl45, Mrps12, Mrps14, Mrps18b, Mrps23, Mrps24, Mrps25, Mrps31, Mrps33, Mrps35, Mrps9, Msrb1, Mtarc2, Mtch2, Mvk, Myadm, Mybpc3,
Napa, Ndufa3, Ndufa5, Ndufb10, Ndufb5, Ndufb8, Ndufs7, Ndufv2, Nedd8, Nfe2l2, Ngdn, Nlgn2, Nsa2, Nsun2, Ntm, Odc1, Ostf1, Parl, Pcsk6, Pdia3, Pdk1, Pdlim1, Pdp1, Penk, Pfdn5,
Phb2, Phpt1, Pitpnb, Pklr, Plpp7, Pmvk, Pnpt1, Pole4, Popdc1, Ppa1, Ppp1r14c, Prc1, Psma1, Psma4, Psma5, Psma6, Psmb10, Psmb3, Psmb7, Psmc2, Psmc4, Psmd11, Psmd2, Psmd6, Psme1,
Psme2, Ptp4a3, Puf60, Pxmp2, Rab11a, Rab11b, Raly, Rangrf, Rexo2, RGD1563521, Rhoc, Rmnd5a, Rnf7, Rpl10, Rpl10a, Rpl23, Rpl32, Rpl39, Rpl6, Rps10, Rps15, Rps19, Rps20, Rps6, Rrad,
RT1-Da, Rtl8a, S100a4, Samm50, Sar1b, Sccpdh, Schip1, Scp2, Sdf4, Sdhb, Selenof, Septin2, Sert1, Sf3b2, Sirt5, Smad5, Smtn, Snrnp27, Snrpb, Sod2, Sparc, Spink8, St3gal6, Stmn1, Sub1,
Suclg1, Tagln, Tagln2, Tbca, Tcea3, Tigar, Timm10, Timm17a, Timm21, Timm8a1, Tle5, Tmcc2, Tmem126a, Tmem134, Tmem147, Tmem14c, Tmem222, Tmem256, Tmem41a, Tmem50b, Tmem80, Tmpo, Tnni3, Tpm4, Trap1,
Trex1, Trim72, Trnt1, Tsc22d1, Tsc22d4, Tsen15, Ttc1, Tubb4b, Tyrobp, Ube2b, Ufl1, Uncx, Uqcc2, Urod, Use1, Vps29, Wdr18, Zeb1, Zfp330
